Silenced gene: ZNF793
Species: Homo sapiens
Database: CM4AI KOLF21J CRISPRi Gene Perturbation Atlas, Harmonizome

Up-regulated genes (264):
AANAT, ABCA9, ABCG5, ACOT12, ACRBP, ACTA1, AGAP4, AGBL4, ALAS2, ALDH1L1, ALDOB, ALPK2, ALX4, AMBP, AMN, ANKRD39, ANKRD44, ANKRD61, APOL3, ARHGAP22, ARL14EPL, ARMC12, ARSH, ASTL, ATP5MG,
B4GALNT1, B9D2, BMPER, C10orf105, C1orf141, C2CD2L, CALCA, CAPS, CCDC141, CCDC50, CCL5, CCNG1, CD226, CD86, CDA, CEACAM5, CHAC1, CHCT1, CIMIP5, CIMIP7, CIP2A, CLDN23, CLEC2D, CLPSL1, CNKSR2,
CNKSR3, COL26A1, CORIN, CPXM1, CRB1, CREB1, CRYGN, CSAG3, CTXND1, CUTC, CXCR4, CXCR5, DCST2, DENND1C, DEUP1, DIO1, DLX5, DNAH10, DNAH8, DNAJB9, DRD2, DRICH1, DSG3, DVL1, DYNAP,
ECHDC3, EIF4E1B, EML2, EPGN, ETF1, ETHE1, F5, FAH, FAM167B, FAM24B, FAM76A, FCN3, FGD2, FGL2, FHIP2B, FOLR1, FRMD1, GABRQ, GALNT15, GAS7, GBA1, GC, GJD2, GOLGA6L2, GPR12,
GPR68, GRAP, GRIN1, GSE1, GSTM5, GTF2A1L, GUCY2D, H2BC11, H3C3, H4C11, HMGCLL1, HMX3, HOPX, ICAM2, IL5, ILF2, INHBA, IQCJ, ITGAD, KASH5, KCNG3, KIAA2012, KIF12, KRTAP10-9, LAMP5,
LAX1, LDHD, LGALS12, LGALS14, LHPP, LOC124902436, LOC128125816, LRRC43, LRRD1, MAGEB4, MAP6, MAPKAPK5, METTL21C, MOBP, MOS, MPDZ, MRLN, MROH6, MSANTD1, MST1, MT1M, MUC5B, MXRA5, MYADML2, MYBPHL,
MYL11, MYOZ2, NAP1L5, NDEL1, NGB, NPSR1, NXNL2, ODAD1, OLFML1, OPRM1, OR10A3, OR2A42, OR52H1, OR56A4, OR56A5, OR9H1, OSGEP, OTOA, OTX1, OVGP1, PADI1, PARP15, PCDH19, PCDHB8, PCDHGB5,
PGAP1, PGLYRP1, PHPT1, PHYHIP, PIK3C2G, PKD1L1, PNPLA1, POLR1A, PON3, PRC1, PRR19, PTH1R, PTPN20, PTPN7, PTPRQ, RAD9A, RAPGEF3, RASA4, RBKS, RBM25, RDH16, RGPD5, RSPH10B, RSPO3, SCIN,
SCNN1B, SDHAF3, SFRP4, SH3TC2, SHOX2, SLAMF6, SLC11A1, SLC15A5, SLC24A4, SLC25A2, SLC25A41, SLC6A1, SLC9A2, SMPD1, SNAPC4, SPATA19, SPEGNB, SPMIP9, SPRY1, SRSF12, STRIT1, SYT5, TCAP, TEX101, TEX12,
TEX53, TGFB1, TGFBR1, TICAM1, TIMM23B, TMC2, TMC8, TMEM229A, TMEM86A, TMTC2, TNN, TNR, TPTE, TRAF2, TRHR, TRIM8, TRPM8, TTC4, TTLL13, TTR, TUBA4B, TUT7, TXLNB, UNC45B, UTS2R,
VAV1, VCAN, VTCN1, VXN, WFDC11, WNT4, WNT8B, ZBTB43, ZIC4, ZNF341, ZNF385B, ZPLD1, ZSCAN22, ZSWIM4
